Gene set: CRCGN008_HEPG2_24H:K02
Species: Homo sapiens
Database: Harmonizome dataset Carcinogenome Chemical Perturbation Carcinogenicity Signatures
Description: n,n-dimethyl-4-aminoazobenzene 20.0 um perturbation at 24 h in HEPG2 (Carcinogenome)
Set type: small molecule perturbation
Association: gene-small molecule perturbation associations by differential expression of gene following small molecule perturbation
Measurement: gene expression by L1000 assay

Increased expression (1000):
HOXA10, MOK, CDPF1, ANO10, TCERG1, MSRA, LCN2, LSR, HLA-DMA, CBR1, CBR3, LOXL1, P4HTM, PTGS2, OXCT1, CXCL2, TGFB3, MLLT11, ABCC5, E2F2, CCDC92, RPL39L, MNAT1, EAPP, TXNRD1,
STIMATE, SLC75A1, NR3C1, DHX29, FPGS, SNX7, NANOS3, TSC22D3, DNMT3A, RAB21, MAPKAPK5, DNM1L, CEBPZ, SH3BP5, MUC1, CASK, TIAM1, TAC4, NFKB2, MAPKAPK2, HDGFL3, TREH, TIMP2, YTHDF1, SQOR,
PIK3R3, CUBN, SLC22A4, CHN1, IKBKE, MICALL1, HOXA11, ZNF589, XPO7, FFAR2, MAGEC1, BMPR1B, BTG2, MCUR1, USP20, GATA3, JADE2, WDR4, DPEP1, GPC1, SPAG7, DYRK3, KL, KIFBP, PRND,
CABYR, MAST2, CCL1, ZCWPW1, ABHD4, INSIG1, DENND3, H2BC12, EGF, STK32B, ENOPH1, CENPC, SYCP1, GABRR1, CCDC57, HSFX2, PVALB, CDK9, RRP12, CDX4, SCAND1, STXBP1, TEX13B, NFATC4, FHIP2B,
SMAD3, INO80B, P3H3, RCOR1, SURF2, SLC22A11, ATAD2B, EPHA3, DCUN1D4, ACE2, SLC5A2, PLSCR3, MGAM, PRAF2, ZNF516, KHDC1L, PILRB, PRODH2, APOBEC3F, LPAR2, ZFPM1, ACTL7B, TACR3, LRRC17, POLD4,
SLC2A11, RELB, ZNF423, CXCR1, NDNF, SNAPC1, CCNO, MACO1, RASA4, RASL10A, KAZALD1, PCDHB11, TMEM101, MTMR3, SOX2, HGS, AQP7, DNAJB2, PXDNL, PMAIP1, COL4A1, PSMB8, C2CD5, STC2, PLEKHH3,
PKLR, ZFTRAF1, DOT1L, MAGIX, KLF2, INPP5K, RCVRN, SOCS3, TRMT2B, SOX4, DDX43, POM121L2, CNTFR, FOXN1, BFSP1, ALPG, TAF9B, UBE2H, SYNJ1, TSSK2, LIG4, TRH, ABHD17B, PLIN1, ODF1,
DDX51, CLDN15, SLC5A12, NUP133, PIWIL2, SLFN12, MAMLD1, NIBAN1, EDNRA, CAPN10, SLC22A8, AANAT, POMT2, NKX6-1, FCAR, OR2H1, POLR2I, CHRND, UCN, GPATCH8, NFKBIB, MMP12, BHMT, TCP11, ZC3H3,
PAX9, PLBD1, SDHB, OXT, SLC12A3, ELANE, PDE11A, MXD1, MROH7, SIX1, CPZ, RDH8, CST2, GNAI1, MBNL2, STUB1, RNF146, DGKQ, TRIP6, PRKD2, KCTD11, SLC13A1, SATB1, PAGE4, YKT6,
ZNF79, PTGES, NEMP1, TCEAL1, MYH13, PDE7B, SH3GLB2, NMUR1, ACTL7A, ABCB6, DSG2, BHMT2, BRF2, DAAM2, RTEL1, GDF3, ETV1, NPDC1, OPRPN, STX11, EZR, PAF1, NPHS1, ALDOB, LMAN1L,
PRKCH, OCM2, ADNP, PRRX1, RAPGEF1, ADPRH, PPP2R2A, CPNE7, TSPO2, CNTN2, SPTA1, CCDC70, GRIN2D, NKX2-8, GALK1, AFF3, OVOL1, ABLIM3, MZF1, SLC14A1, MAFK, CASQ1, CLPX, GSTA1, KCNA10,
GADD45G, FOXO3, PRAMEF12, KEL, IKZF4, ELL, FBXO24, COLQ, POU5F1, XPC, NPHS2, ADGRA2, DNMT3L, LOC124906748, DPYS, SCUBE2, IKZF1, HSPA1L, ZNF75D, HLA-DRA, SLC9A5, TBC1D22B, SLC17A3, PLAAT2, CFAP44,
RAB40C, ANKMY1, MBD1, DENND1A, S100A11, LRRC37A3, SAMD4B, WDR25, SLC17A7, MRLN, PSPN, GDAP1, PSORS1C2, MPIG6B, ATXN7L1, SGCA, GTF3C5, ADRA1D, NGRN, SLC25A22, ADCY10, CABP5, CHRNA10, SLC7A9, ARFGEF1,
FOXH1, TKTL1, CPLANE2, SLC34A1, MAGEB1, CCN4, SLIT2, NOC4L, TBP, RXFP3, ITGA9, OLFML2B, CAPN11, KCNG2, PLA2R1, TTLL3, DOK3, IL13, CHST2, KCNV2, ADAMTSL4, IFNA6, SLC52A1, ZNF692, HROB,
FMO1, CCL2, FUT8, ACKR1, DMTF1, SRD5A3, F8, NAV3, KRT37, AMDHD2, PAGE1, GABBR2, COL21A1, PRDM16, GPD1, ADIPOR2, TBPL1, PTH1R, AOC2, TERF1, SLC15A2, SMPD1, ACOT13, PRDM5, ZSCAN2,
SCRN3, PHAF1, SOCS1, SLC22A6, STAM, FGFR3, S100G, CCDC134, MAP3K7, MRM1, VARS1, ZRSR2, ACOXL, CAVIN3, SLC16A4, PHKG1, FGF22, BATF, RHCE, ZPBP, EMC10, BBOF1, HLA-DOA, CRISPLD2, PHC1,
RCN3, ECM2, DOK1, ARFGAP1, PDZD7, BRD8, CHD3, HS6ST1, GLI3, COPZ2, DDX4, TDRD12, CASR, SPTBN5, PLEKHS1, HLA-DRB1, DEPTOR, EPHA7, ODF2, ZNF510, DBN1, SLC25A31, GSR, FBXW10B, FOXE3,
LDHB, EXOC1, ACSM2A, HEYL, TBX4, MCPH1, HIPK3, LGR5, H2AB2, DCAF17, DHX30, RAB11FIP1, KIF25, SLC28A1, DONSON, SPATA17, DLX5, ITGA6, PRKCG, AKAP8L, INPP4A, DENND4A, ABHD14A, RECQL5, CASP10,
THBS4, GGTLC1, CXCR2, CHRNG, AZU1, DOK7, ARID3A, DLL3, RRP1B, SERPINB7, ZXDC, ARHGAP5, LDHAL6B, B4GALNT1, S1PR5, GPR68, MAPK8IP3, ZNF428, WIF1, LIPE, TAF6L, DTNB, TNFRSF8, LARGE1, PRTN3,
ADGRE5, LRIT1, GPR132, TTI2, NPRL3, FAT4, NPC1L1, TFDP1, FRAS1, OVOL3, CHRNA6, LMTK2, ABL1, TRPM2, ALX4, GPR75, HHAT, WNT5B, ADRB1, TSSK1B, ENPEP, UQCRH, TRIM38, GJA9, MGRN1,
MTNAP1, TSGA10, TPRA1, GLI1, ATP8B2, OSBPL7, IL36A, LGR4, PARP6, TNP1, UPK1A, SH3GL2, SETD4, TRPV4, KIR2DL4, MAGEC2, IL36R, SMC4, TFDP3, WNT2, GPR87, MMP11, WFS1, DCLK1, PPP4R3A,
GNA14, USP19, DPM2, ZBTB17, LOC102725023, COL4A4, KCNC3, IFT54, CEND1, CES1, TRPC4, DZIP1, PNKD, PDHA2, ZNF532, HYAL4, LTBP4, HOMER3, FGF18, DIO2, YTHDC1, UGGT2, IQSEC1, MPO, PLA2G4B,
CETN1, PPIL2, RHOT2, TBC1D9, SPAG9, PEX12, RAB11FIP3, PIAS3, GPR27, RAB40A, UCP3, STRA6, PRM2, AGBL2, SPAG5, CRY2, CCR8, INPP5J, CALCR, BRDT, MLH3, PADI4, ITSN1, ANAPC2, DGKZ,
KCNH4, FAM193B, SCGB1A1, TMPRSS5, NISCH, ADAM2, ADA2, GRM2, LOC124900275, DMRT1, POMT1, ZNF467, CLBA1, IL5, CHGA, UBE2M, PWP2, CYTH3, CIITA, CLCN7, RAB36, PNMA8A, DYNC2H1, LOC105379278, FMNL1,
PKN1, DNASE1, TUT1, UBTD1, MS4A5, BDNF, ACTN3, FBRS, CTSV, NEUROG3, MYLIP, PML, IDUA, NLRP1, PPP4R4, RASGRF1, TLE4, TNFAIP2, MYRF, IP6K1, WDR62, ZFP36, GBX2, TSPAN5, CHIA,
PLD2, ACRV1, EHMT1, LRRC14, ZNF592, H2AJ, SYMPK, MSX2, VSTM4, TNFRSF10C, CCP110, STON1-GTF2A1L, TGFBR1, FOXP3, CDKL3, SEMA3G, SREK1, PAX2, KAT6B, SYT1, RORB, INO80D, TEF, TNFSF15, TESMIN,
MEPCE, IL12A, FOXD3, SEC14L1, OSBP2, STX18, GEMIN7, PHF7, FGD6, DCUN1D2, UPK1B, MED22, BAZ2B, CYP1B1, GYPE, STRADA, PGC, G6PC1, YY1AP1, ACBD4, HBE1, KCNC4, IL19, GSTA3, TRPC7,
NEK9, CFAP46, ZNF451, SPOUT1, RASSF9, TRIM16, MMP3, OR2S2, SZT2, SCT, CAPRIN1, SIRPG, GCNT1, RASA3, ARMCX1, ATG2B, MRPS2, LGALS13, ATXN3L, NPFF, GLB1L, SLC22A13, PEX16, LYRM1, KLHL12,
DNAAF8, TCL1B, GCGR, CSNK1G1, MECOM, RBMXL2, FLNA, HTATIP2, DPPA4, CDKN1C, PFKFB1, GLYAT, TTLL7, FGF8, ORC3, COL14A1, PIERCE1, RCOR3, TULP1, CTBP1, CSK, CCNL2, SLC47A1, KAT2B, ZNF768,
FBN1, KLHL22, ALKBH1, PTBP2, FTSJ3, PEX11A, RGL4, LMX1B, SLC22A2, SLC13A3, GPR176, DDB2, ISLR, LIN28A, SVEP1, BAG2, OPRL1, MED16, RASIP1, CYP4F2, PRPF3, ZNHIT2, DEPDC5, CREBZF, NPC1,
ZNF154, LAIR1, IZUMO4, VCX3A, HLA-DRB4, LY6G5C, OR2F1, GCLC, HBZ, RSPH6A, SHCBP1L, PTPRG, CLIP3, SPSB3, HLCS, TNP2, AURKC, SH2B2, IL5RA, TESK2, IQCB1, SLC5A5, POLR2K, PGPEP1, ATP5IF1,
RABGEF1, UTF1, IL36RN, ATP8B4, AKR1C3, RPE65, CST1, DCHS2, SLC37A4, SIM1, SMURF1, NTNG2, CXCL5, AQP6, CYP46A1, UNC5C, LRRC3, GPHRA, NFE2L2, UBQLN3, PBLD, N4BP3, ADGRL4, CBARP, TCF3,
EOLA1, ADAM8, GJA3, UIMC1, ANTXR1, ASMT, CSRNP2, SPAM1, LTB4R, INSRR, KIR3DL2, LYRM9, WNK1, GLT8D2, TOLLIP, KSR1, SAXO6, KERA, IL12RB1, OTUD3, CPB1, SLC26A4, EPCAM, PTPN6, SLC16A5,
SPATA6L, GAS1, CDK11A, PSMD14, PRPF6, WNT8B, PLPP1, RNPS1, VPS37C, SCRT1, RBPMS, HSPB8, AMBRA1, GNRH1, ZP2, ATG2A, ZNF682, HTR3B, PACSIN3, USP15, KIF5C, ARFRP1, NCOR2, ZBTB40, KCNJ10,
SNW1, SPATA31C1, UCMA, ELAPOR1, SYK, ERO1B, SLC2A5, LHCGR, GSG1, LYPD1, FBP1, STK11, ELAC2, ZNF507, ZNF195, LSM14B, PLAAT4, TAS2R13, MMP17, PHF20L1, DCHS1, TREML2, PRKACG, SOX12, CYP4F3,
CER1, MS4A2, ULK1, UAP1L1, KIF26B, TUBG1, P2RY2, KCNK13, L2HGDH, TREX2, GALC, FOXJ3, NR2F6, CACTIN, POU6F1, TGM5, RHBDL1, SCRN1, SENP2, DAZL, TXNL4B, CCKAR, CPM, WNT7B, S100A12,
KLF8, CFLAR, GPR173, ARPIN-AP3S2, PPP1R2C, APH1B, E2F5, DISC1, BTG4, TAF7L, PRRX2, BMAL2, STUM, ACSBG2, MTMR1, MAPKAPK3, ITGAM, ENTPD3, NEIL1, PHLDA3, EXOG, AFG2B, PLA2G2F, SLC4A8, GABRP,
ADIPOQ, PCSK1N, CNTN1, TSBP1, CHIT1, TOGARAM1, AQP5, ARPC1A, GBA1, DZIP3, NEB, FAM193A, KLC3, ETNK1, PIGQ, AIRE, PARD6B, OSMR, VPS54, RAP1B, PLXNB1, CD74, PIP5K1A, NCBP1, FAM120C,
CRYGA, DDX11, WDR26, GTF2H4, SHISAL1, NME5, PLEKHA2, OSR2, CSGALNACT1, UNC5B, FZD8, SENP7, XPNPEP2, CD70, PRCC, CCDC28A, MAGI1, ZNF839, HS3ST3A1, LIFR, GNG13, SLC25A14, RBM19, MED20, VIM,
CNOT4, LARP6, AGPAT3, TAF12, C1QTNF3, NEUROG2, KRT12, SMG6, EPHB2, MAPK8, NAT8, TP53BP2, HABP2, TTC33, RBBP8, RANBP9, BRAF, ASTN2, PRDM1, ZNF512B, NANOG, SMIM5, TEX28, TUT4, SEC14L3

Decreased expression (1000):
ITGAE, PECR, ZW10, SLC35F2, NT5DC2, UGDH, ZMIZ1, HSD17B11, RPIA, FBXL12, PLK1, ETFB, PGAM4, THAP11, BLMH, ACOT9, ISOC1, COG2, COG4, RAI14, SLC35A1, TSEN2, PKIG, SLC5A6, BLCAP,
HERPUD1, GTPBP8, LOC124907782, PSRC1, WDR7, RFC2, SPAG4, DYNLT3, CALM3, MYCBP, CPSF4, CCNB1, DHRS7, PGM1, TM9SF3, P4HA1, DCK, SCCPDH, GSTM2, RGS2, TIMM9, WASF3, CDC20, AKR7A2, FASTKD5,
CTSD, OXA1L, AQP8, HSD17B10, TXNDC5, ASAH1, CD320, TBC1D4, CDC25B, ICAM3, TMEM50A, H1-4, PCCB, STAP2, TRAPPC3, DDX3Y, BDH1, SLC7A5, NFKBIA, RPS6KA1, SYNE2, TIMM8A, KDELR2, POGLUT1, HSD17B2,
MRPL48, DCTPP1, PRKCD, HYOU1, DEXI, TM9SF2, AKAP8, CIAPIN1, USB1, ENTPD6, NLRP2B, VKORC1, SLC25A20, TTLL12, NAE1, TMEM214, MPC1, ETHE1, SNX17, FXYD7, IGFLR1, RPP40, CRLF3, DAG1, MANF,
UBE2C, RNF113A, FOXO4, HMOX1, S100A4, RAPGEF6, EI24, STAT1, PWP1, ZCCHC8, MAP3K4, GMPPA, MAP2K5, BLM, TCAF1, RCE1, CKLF-CMTM1, NXT1, LAGE3, ALDH18A1, ZCCHC10, MRPS7, VTA1, SSR2, PIGZ,
TFRC, ANAPC1, ADSL, MRPS22, RABL3, NXPE4, PLS1, TMEM123, INHBE, SOSTDC1, TMED9, ZNF544, TYROBP, CKAP2, CALR, TMED10, DCPS, NDRG1, CHEK1, SULT1A2, FKBP1B, KLHDC3, C1QA, IRF2BP1, LSM6,
COPG1, SRPRB, PDZD2, ZG16, TMED7, SLC26A2, HOOK2, AP3S1, ZNF32, IFT52, PDXDC1, MRPS27, EED, NSG2, CMC2, MS4A12, GSTM4, SNX15, ALG5, FDFT1, PRDX4, ZNF443, NCAPD3, MRPS31, SPCS3,
ERBB2, PPP1CC, TCTN2, TRAK2, VANGL1, ECD, TOMM40, ASCC1, GSTO1, TWF2, EEF1B2, FDX1, TDG, EXOSC8, HSPA4, DDX50, GNG7, CHI3L2, BCL7B, VEGFA, CLCA1, MRPL57, CEBPG, SV2C, MPST,
NDUFAF4, SYNDIG1, ITIH3, DERA, STAMBP, GORASP2, SPOCK2, SESN1, SLC23A1, GABARAPL2, GPX3, GRB7, CD3D, XRCC6, SLC26A3, ASCC3, BIRC5, DHCR24, TOMM70, FOSL1, METTL9, PAFAH1B2, TIMM44, KDELR1, S100A1,
RUNDC3B, ANG, PSMA5, PRPSAP1, KRT81, CASP7, DHPS, MYO9A, SPCS2, DECR1, TMEM45A, KCNS1, SIX3, DNAJB1, FUT1, KLF10, UQCRC2, STOML2, TAGLN3, GUCA2A, RPN1, MRPL4, SNX6, H1-5, ZBED2,
SAMM50, PRRC1, TIMM8B, SS18L2, NFKBIE, GPA33, TOP2A, HMGCS1, FGL1, NCK1, ARPP19, ELL3, ABCE1, NPAT, INTS8, SPC25, GCFC2, PDE9A, MPHOSPH6, RAB13, MCM10, CYB5R3, HDAC1, SYNGR3, VAPB,
RWDD3, RNF103-CHMP3, FABP1, RAB3A, CENPM, FIS1, CERK, DDX6, PRKACB, HSPA5, APOC1, TTC13, PSMD7, PLS3, RNF5, MOGAT1, RNASE6, RBM15B, GLT8D1, GET3, EPB41L2, RBM7, SULT2A1, RTCB, STMN4,
HDAC2, PTDSS1, ARPP21, UCK2, MAP2K1, HNRNPC, LPGAT1, GCC2, PRKX, TBC1D31, SNCA, MAT1A, SETMAR, MMACHC, HMGA2, PIMREG, IBTK, SOX9, ITPKA, PLEKHJ1, DERL1, SOAT2, LHPP, SCAP, MCMBP,
LYZ, ACLY, TNFRSF21, TRIM13, CCN2, PCIF1, SARAF, APRT, KLHDC2, HACL2, PPIB, MRPL35, AOAH, RYR3, ATP5MC3, BCKDHB, XAF1, TASP1, CKMT1A, RIT2, IL1RAP, TSPAN13, DPM1, TBC1D22A, TMEM186,
CEPT1, MEF2C, CDKN1B, ORC6, GGCX, GPRIN2, AHCY, COA7, FOS, SNAPC2, VPS4A, CTNNAL1, RHOT1, POLR1D, PRR7, NOX1, YIF1A, PPIP5K1, TEX2, VPS45, NECAP2, ATP7B, ZBED1, UNC50, FKBP14,
CTSC, RTN2, C4BPB, NDUFC2, HS2ST1, CGREF1, NPY, AKR1B10, ABT1, DNAJA3, ARPC2, MYDGF, HIKESHI, APH1A, TAGLN, NETO2, MEP1A, UBL5, TTC38, A1CF, ARCN1, RPP30, ERO1A, HAMP, SSR1,
CCT5, MTA1, ZNF91, KLK5, AIRIM, MBL2, GADD45B, EXOSC9, F3, ZNF14, SERPINA7, ATF6, SLC46A3, DNASE1L3, CLCA4, CAP1, TFPI2, TNFRSF1A, DNMT1, WDR82, DHFR, EHBP1, SPRING1, CHPT1, BCS1L,
SERF1A, SLC12A8, ANKRD55, DEK, TASOR, ZNF562, RLIG1, OSGEP, CDIPT, ATL2, CYB5A, C2CD2, ACTA2, MGST2, IGF2BP2, SPRY4, CORO1A, EIF3L, KIF16B, PDIA6, FIG4, GOLT1A, CAMLG, ETFA, CASP3,
SEC11A, PHF10, PAFAH1B3, H2AZ2, RNF144A, GIPC1, CZIB, HSPE1, TBXAS1, RAB5B, CAMK2N1, CYP4F12, AP2S1, IST1, ABCB4, CENPT, SMARCE1, EPB41L1, MAFF, MEFV, S100A14, SELENOW, NIP7, ZFAND1, SLC4A3,
POLE2, C1QB, EPB41L4B, ITIH2, CPVL, MOB4, PLOD3, PPP2R5C, NUDT3, C1GALT1C1, PPP1R14D, INPP5A, TXNDC9, TWNK, HSD17B7, SFXN1, GTPBP4, MGAT4A, DARS1, LMAN2L, UFM1, TPCN1, HGSNAT, PCID2, GINS2,
G3BP1, TCEAL4, PURA, ANXA7, SDHD, LRP5, TRIP10, MAGOHB, FBXO46, TUBB6, HCCS, SLC2A10, ORM2, MIURF, RPL36AL, PGAP3, BPHL, NEDD8, SREBF1, GOLGA7, NAGPA, ABCD3, ASDURF, CCDC59, TTI1,
IL13RA1, CSRNP3, SERPING1, CDCA8, LBR, ARL6IP1, RIC8B, TFAP4, TMOD1, MMS19, H1-3, MYOM1, RPS6KA3, KANSL1, MUC7, HDAC4, HOXA5, ADAMDEC1, VASP, SDF2L1, ALG11, HIBCH, VPS28, RFNG, ZNF134,
PIH1D1, XYLT1, SKIC2, TRAF5, CHP2, CHL1, TM4SF5, HMGCR, ADGRB3, EIF4EBP1, KARS1, ZNF528, SLC68A1, UBE3B, CNOT1, ATP5MG, ASGR2, PDSS2, CLCN2, SNX5, CEACAM7, SPAG16, C3, MAD2L1, MZT2A,
PLA2G2A, DYRK2, KDM5B, CPB2, MGAT4B, CDC23, FOXN2, HTRA1, PITX1, EIF2AK3, RBMX, KRT1, ALG9, TCF7, SRD5A1, GRAMD4, LYRM4, BNIP3L, ARFGAP3, FGG, CCL8, CTCF, PCDH12, PSMF1, SNRNP25,
SLC31A2, SLC35B1, GNE, IL22RA1, AGL, CREG1, CYP21A2, CHERP, NCAPG2, PTS, H2BC14, MIMS2, RFXAP, TOR3A, CD226, MYL12B, ELOVL6, SEC24B, ESD, PIPOX, LSM5, MDH2, NR1H4, HMMR, SELENOF,
IFNAR1, SHFL, UTP20, MRPL23, THAP12, CNDP2, SLC27A5, ENDOD1, SRSF8, NDUFA1, EPHX1, ATXN10, CBY1, POLR2H, PCBP3, CPNE3, ERAL1, RPL19, NEFM, CIB2, SULT1B1, PDIA4, ABCB1, CD1E, RLF,
LHFPL2, WASHC4, URI1, LUZP1, NKAPD1, POLR2D, TMEM258, STX10, GUK1, AASDHPPT, CHAD, POLR3B, CRELD1, AK2, CD83, CSRP1, ARMC6, TFPT, PROS1, HSD17B8, RNASE4, TIPIN, RNF130, NANS, EBLN2,
FAM20B, CYP11B2, PCGF1, DAZ2, TPM1, TMEM106C, TENT4A, SSR3, FURIN, NDFIP1, TXLNA, BORCS8, NDUFB7, CUL5, DBNDD1, CFHR3, CTSA, S100B, SMC5, CD2, MUC2, PTGS1, TTF2, SLITRK3, MS4A4A,
SBDS, ARPC3, LYVE1, LBP, CCDC15, RBM15, CENPB, WT1, SF3A3, PLOD2, BCORL1, BBC3, PGK1, FBXO31, RGS10, MTRF1, TRAPPC2L, RBFOX1, CDK2AP2, ALDH7A1, GRB2, PHACTR1, GNG4, SEC23A, MCTP1,
PIK3C2B, DLAT, GNA12, AMBP, PNRC2, DDB1, CEBPB, NDUFS1, INSL5, MX1, EYA4, MX2, ZNRF2, LONP2, EIF5AL1, CLDN4, GNG5, RNF128, CDX2, PA2G4, TMEM183A, CYB5B, GGCT, PRSS3, SMN2,
MACIR, SAMSN1, KIAA0930, JUN, GABARAP, HEATR3, PDGFD, MCRS1, ISOC2, DRAP1, PCCA, APMAP, GSDMB, GTSE1, ACTR3, PRKCQ, B4GAT1, CCL15, ZWILCH, BET1, LOC122539214, CDC42EP1, PDGFA, MRPL33, NME7,
TRIB1, SF3A1, RNASEH2A, PRKAG1, EBAG9, GPR6, EGR3, SLC6A2, CLPP, SAE1, SART3, MYO1A, PSME1, KLHL25, ILKAP, LRRC19, COQ9, ANGPTL8, RFWD3, PMEPA1, DHRS9, HSP90B1, ADCY7, EIF3G, GABRB1,
ALAS1, H2AC25, PLOD1, ASGR1, SNTA1, CTNNBL1, HACD2, NUP62CL, IMPDH2, SDHAF3, PDIA3, SH2B3, CEBPD, CCT7, XAB2, RFC4, A2M, TMEM126B, YWHAB, ZNF529, CDH4, RGN, TRIP4, ATP1B1, CUTC,
KPNA3, PID1, PRRG1, KRT6B, NPR2, EEF1E1, PNOC, ACAA1, CD302, RAB8A, SCARB1, SNRNP35, DTYMK, ARHGEF3, LIF, HMG20B, YIPF5, ZFYVE16, TBC1D8B, FGA, CNIH1, KMT5B, CALU, CDHR1, DDX60,
PTPRR, PPIP5K2, RAB17, LY96, BANF1, IDH3A, POLR1G, DAD1, SNCG, STMN2, AACS, OIP5, PON1, SERPINA10, RB1, JMJD6, NTAN1, CDKN2C, SAA4, LIMS1, TLN1, PAM16, WSB2, TPM4, UNC119B,
DMAC2L, QTRT1, NDUFV2, NIF3L1, HOXB13, TOMM20, ITGB8, GBP2, MUS81, TNPO1, POLR2F, RWDD1, NLGN3, PARP2, PEG3, INF2, SCN1A, ORC4, SAC3D1, FAM216A, USP39, NSUN5, EIF4H, DCLRE1C, KPTN,
NCOA4, NDC1, DNAJC22, KRT14, SMC3, MIS12, SLC38A1, RAB20, LETMD1, MRPL34, ITGB2, CIAO2B, CYP2A13, GNG3, APOF, GINS1, GAP43, VEGFB, EIF2D, RAB6B, PARP4, H1-0, GNG10, KIFC1, IGFBP1,
HSPBP1, CLIP2, MMP24-AS1-EDEM2, AP3M2, SCAF11, VDAC2, MCAM, ZCCHC2, CTSF, METTL8, DCXR, FAT1, CCNB1IP1, RBKS, DCTD, GTF2E1, NCKAP1, RPS11, SUCLG2, TAF11, SPINK4, SMCO4, SRF, SMG8, HSPD1,
PHOX2A, EXO1, FCMR, YRDC, SIRT5, GRAMD1C, ITIH4, CYFIP1, SF3A2, SIRAL2, VPS4B, TCEAL9, FGB, RITA1, ACAP1, IL12RB2, TPST2, PBX3, HARS1, RPL23, AHSG, MCFD2, RAB38, SMPD4, OSTM1,
GABPB1, MED28, CDX1, NCK2, ERCC3, SH3BP4, IKBKB, SERPINC1, TMEM134, PFKFB3, AGGF1, CRNN, CD300A, TMED1, SATB2, EMC9, FOXK2, HSDL2, ZNF761, ATP5MC1, SHQ1, B4GALT2, RPL23A, POLR3F, TMEM51
